CFM-2
Homo sapiens, Enrichr library LINCS L1000 Chem Pert Consensus Sigs

Set type: genes differentially expressed after treatment with a drug or compound
Resource: https://maayanlab.cloud/sigcom-lincs/#/Download

Up-regulated or higher (242):
ACP2, ACSL1, ACTN4, ACTR2, ADARB1, ADCY1, ADD2, ADGRA3, AGAP1, ALDH18A1, ANKRD10, ANPEP, AOC1, ARNT2, ASB6, ATP11B, ATP13A3, ATP1A1, AURKA, AURKB, AZU1, B4GALT5, BCAP31, BPI, CA2,
CADM1, CAV2, CCDC92, CCL18, CD177, CD40, CDA, CDCA4, CDH1, CEACAM6, CEACAM8, CEBPB, CHAC1, CHI3L1, CHST2, COL4A3, COL6A1, CPD, CTSG, CUL3, CXCL9, CYP1B1, DCT, DDX39A, DDX42,
DEFA4, DKC1, DLC1, DMXL2, DROSHA, DSP, DUS1L, DVL1, EIF2AK1, EIF3B, EIF4G1, ELANE, ENO1, EREG, ESPL1, EXPH5, EXT1, FBXO11, FGFR3, FLG, FNDC3B, FOXD1, FUS, G6PD, GATA2,
GEMIN4, GLS, GNA11, GNAS, GPI, GPNMB, GRWD1, HERC2, HLA-DPA1, HLA-DPB1, HLA-DQA1, HLA-DQB1, HMGB2, HMGB3, HNRNPA2B1, HNRNPAB, HNRNPR, HP, HPCAL1, HPRT1, HSP90AB1, IER5, IFNGR2, IGFBP1, IGSF3,
IL18, IL1RAP, INTS1, IPO13, IRF4, KCNK5, KHNYN, KIF14, KIF20A, KPNA2, LEF1, LGR4, MAGEA10, MAGEA12, MAGEA3, MAGEA4, MAGEA6, MALL, MAMLD1, MARK4, MCTP2, MEA1, MEST, MET, MLPH,
MMP8, MMP9, MOGS, MPO, MPRIP, MS4A3, MYO10, NETO2, NID1, NMU, NOC2L, NOL11, NOP56, NOTCH2, NPTX1, NR3C1, OAT, ODC1, OLFM4, P3H2, PAK4, PCP4, PDE8A, PDGFC, PDXDC1,
PDZK1, PIEZO1, PLA2G7, PLOD2, PLXNA1, PNN, PON3, POSTN, POU2AF1, PPFIBP2, PRC1, PRG2, PRPF19, PRPF8, PRTN3, PSMD12, PSMD2, PSMD4, PSME4, PSTPIP2, PTK2B, PTPN3, QPCT, RAB38, RAD23B,
RIPK4, RNPS1, RRAGA, RRBP1, RUNX3, S100A10, SCAF4, SCARB1, SDC1, SDC3, SEC16A, SERPINA1, SERPINE2, SF3B3, SFTPA2, SHCBP1, SIDT2, SLC37A4, SLC38A10, SLC39A14, SLC39A8, SLC3A1, SLC43A3, SLC75A1, SMARCA4,
SMC4, SNAI2, SNRNP200, SNX10, SOAT1, SPRED2, SRPRA, SRRT, SSX1, TACC3, TCERG1, TCTA, TENT4A, TEX261, TFAP2C, TFPI2, TIAM1, TIMP1, TIMP3, TMEM158, TMEM176A, TMEM176B, TMEM185B, TNC, TNS3,
TPM1, TPSAB1, TPSB2, TPTE, TRIB2, TSPYL5, TUBB4B, TYR, UBAP2L, UBB, UBE2S, UBE3C, USP22, USP9X, WNT5B, WT1, ZNF512B

Down-regulated or lower (244):
ABCA8, ABLIM1, ACKR1, ACKR3, ACTA1, ADH1B, ADIPOQ, ADIRF, ADM, AGT, AGTR1, AK1, AKAP12, AKR1B10, AKR1C3, AMDHD2, ANXA1, APOBEC3G, APOD, AQP1, ARHGAP29, ARHGEF3, ASPN, ATF3, ATP1A2,
ATP6V1D, BAALC, BBX, BEX4, BIK, BIN1, BMP2, BTG2, C3, CARHSP1, CBR3, CCN2, CD200, CD36, CD52, CD69, CD93, CDKN1B, CFD, CFH, CHRDL1, CLEC2B, CLIC5, CLU, COL14A1,
COPS7A, COX7A1, COX7C, CRIP1, CRIP2, CRYAB, CSRP2, CST1, CXCL12, CYB5A, CYP4B1, DAXX, DCN, DDX60, DES, DKK3, DMAC2L, DNAJB6, DNTT, ECM2, EEF1A2, EIF2S3, EMP1, ETNPPL, EVI2A,
F13A1, F2RL1, FABP4, FABP5, FAM107A, FAR2, FBXL12, FHL1, FILIP1L, FLNC, FRZB, FUT8, GABARAPL2, GEM, GFAP, GIMAP6, GLUD1, GNG11, GPC3, GPR183, GPX1, GREM1, GRIA2, HBB, HS3ST1,
HSPB8, IFI27, IFI35, IFI44, IFI44L, IFI6, IFIT1, IFIT3, IKBKE, IL15, ISG15, ISG20, JAM2, KRT13, LGALS3BP, LMBRD1, LPAR6, LRRN3, LTB, LY96, LYPLA1, LYVE1, LZTFL1, MAB21L2, MAFF,
MAGEH1, MAL, MAP2K6, MB, MDK, METRN, MFAP4, MFAP5, MGP, MGST3, MID1IP1, MLF1, MMD, MMP3, MORC4, MRPS16, MRPS28, MSLN, MT1F, MT1M, MUC5AC, MX1, MYBPC1, MYOT, NDRG2,
NDRG4, NDUFA9, NEBL, NMI, NREP, NRN1, NTRK2, NUDT4, OAS1, OAS2, OPTN, PCMTD2, PDLIM3, PIK3IP1, PLA2G2A, PLAAT4, PLEKHB1, PLN, PLP1, PLSCR4, PLTP, POT1, PRKCQ, PTGDS, PTK2,
PTN, PXMP2, R3HDM4, RAB29, RASSF2, RBM3, RBP1, RELN, RGCC, RGS5, RNASE1, ROBO1, RPS4Y1, RSAD2, S100P, S1PR1, SAMSN1, SELENOW, SERPINA3, SERPINB1, SFRP4, SIK1, SLC12A2, SLC1A1, SLC30A1,
SLC35D2, SLC4A4, SLN, SNAP25, SNX7, SORBS1, SOX17, SOX9, SPARCL1, SPINK1, SPON1, SPRR3, SRPX, SRPX2, SSBP2, SSPN, STEAP1, SYT1, TCEAL1, TCF4, TCIM, TESC, TF, TIMP4, TMEM47,
TNFAIP6, TNNC1, TNNT1, TPM2, TPM4, TPPP3, TRIM22, TSPAN1, TSPAN8, UCHL1, YPEL5, ZEB1, ZFPM2, ZHX2, ZIC1, ZNF423, ZNF652, ZNF91, ZSCAN16
